Organism: Homo sapiens
Source: CM4AI KOLF21J CRISPRi Gene Perturbation Atlas, Harmonizome

Up-regulated genes (236):
A3GALT2, ABCA9, ABHD12, ABHD2, ACOT12, ACOX2, ACTL10, ADAMTSL5, ADGB, AGRN, AKAP17A, AKR7A3, ALDH1B1, ALOXE3, AMBN, ANKRD63, APOC4, ARHGEF10, ARRDC5, ASB17, ATP2B1, AUH, AWAT1, BPIFB1, BRD7,
C17orf67, C1orf232, C3orf22, C7, C8A, C9, C9orf57, CABP4, CCDC195, CCDC88B, CCL5, CD180, CD4, CD6, CDCP2, CFAP57, CGB3, CHST7, CITED1, CITED4, CLIP4, CMKLR1, CMPK2, CNTF, COL24A1,
COMMD7, CPA3, CRYBB2, CYP1A1, CYP2E1, CYP3A43, DCDC2C, DDX31, DDX4, DEFB109B, DEFB134, DESI1, DHX9, DLEU7, DMRTA2, DNAJB2, DRC5, DUSP11, EBF3, FAM181B, FAM9B, FEN1, FUT7, FXYD2, GALP,
GATA6, GJA9, GJB5, GMFG, GNA15, GNRHR, GPAM, GPR101, GPR12, GPRC5C, GSTA2, GUCD1, H2BK1, H4C15, HAVCR1, HES5, HNF1B, HOXA7, IFITM10, IL16, IL1R1, IL33, IL36G, IL36R, ISLR2,
KCNA1, KCNA6, KCNE1, KCNJ9, KCNT1, KHDC3L, KLHL5, KMT2A, KNG1, KRT80, KTN1, L1CAM, LAMA5, LAMB3, LCN8, LGALS2, LGALS3, LHX2, LIPC, LNX1, LOC102724877, LRRC24, LRRC31, MCM2, MGAM,
MR1, MRPL53, MUC22, MYO1A, MYO1G, NEU4, NPC1L1, NPPB, NR1H4, NR4A3, OCM, OCSTAMP, OR10A2, OR51M1, OR9G4, ORC4, OTOP3, PCDH12, PCDHB11, PCDHB8, PCDHGA3, PDC, PDCD1, PDIA6, PDZD9,
PEAK3, PHKG2, PLA2G4D, PLEK, PMPCB, POTEE, PRKAG3, PRRC2B, PRRG1, PRSS53, PTGDR, PTP4A1, RAD23B, RARS2, RASL10A, RFPL3, RFWD3, RFX6, RHBG, RIMBP3C, RNASET2, RNF146, ROM1, RPEL1, RPN2,
RTL4, SAA2, SAMTOR, SBK3, SCN3A, SCT, SDHD, SEPTIN14, SERPINA11, SERPIND1, SERPINE1, SIM2, SLC22A11, SLC51B, SLC5A1, SLC66A1, SLC6A17, SLC7A4, SLCO2B1, SMLR1, SMYD1, SPHK1, SPIN4, SRD5A2, SULT1A4,
SYCE2, TAS2R5, TCAP, TCEA3, TF, TIGAR, TLN2, TMC2, TMEM132D, TMEM272, TMIGD2, TMOD4, TPPP3, TRIM10, TRIM25, TRIM26, TRIM3, TRIM7, TRMT11, TRPV6, TSKS, TSLP, TSPAN8, UBE2NL, ULBP1,
VSTM4, VSX2, WDFY4, WNT10B, WNT9B, ZBTB16, ZER1, ZIM2, ZNF554, ZNF841, ZP2

Silenced gene: ZNF44
